Organism: Homo sapiens
Source: Enrichr library Sciplex Drug Perturbation Signatures 2025
Set type: genes differentially expressed after treatment with a drug or compound
Resource: https://jaspar.elixir.no/

Up-regulated or higher (499):
RLF, SS18L1, RPL23, TACC2, PKM, RPL5, BCL2L1, VGLL4, SPECC1, KRT8, ZFR, CTNNA1, EPS15, BRWD1, HSPA5, CDV3, TUBA1B, ZZEF1, ZNF430, PDS5B, CAMKMT, GSK3B, PHACTR2, SSBP2, SQLE,
SH3BP5, DNASE1, ATP8A2, PATJ, RAPGEF1, SLC25A24, CFAP44, UBE2J2, JPT1, TRAPPC9, FAM120AOS, NINL, VAV2, CYBC1, DNAJC1, BTBD9, GPHRA, TFF1, CHKA, VAV3, DRG2, ADIPOR2, UGDH, VPS53, CDC25C,
CREBBP, WDFY3, PACS1, EEF1D, RHOBTB3, SFMBT2, SLC9A7, PRICKLE2, METRNL, SLMAP, MYCBP2, FAM222B, TRPC4AP, CRKL, SFXN2, NALF1, SORT1, PTK2, RABEP1, SPTSSB, KLHDC10, GDF11, SNRPB2, MOGAT1, PTPN12,
PPP1R12B, RNASE7, GTSE1, PPP2R3C, PSMD1, N4BP2L2, HP1BP3, GATAD2B, TBC1D9, LRP10, TBC1D22A, PRDM6, POGZ, RNF10, IGFBP5, ACIN1, CALM3, TTC17, ROCK1, CCND1, NAA15, STK4, NUMBL, PARD6B, ZSWIM6,
MRPL41, HMGB1, GNAS, FAM168A, TSPAN15, FREM2, ZFAND3, RRAS2, GOLM2, CEP192, SPDEF, OLA1, ANKRD28, COL12A1, ATP5MC2, EIF2AK2, PHC3, ARID2, SLC35H1, CHST15, NPC1, MMADHC, CELF1, COXFA4, KRT10,
STAT3, TNK2, QRICH1, KRT18, POLR1A, PRRC2C, SMC4, PLCB4, PHLPP2, CEP350, UBL4A, PCBP3, OTUD7B, PHIP, SLC2A13, GALNT6, RABGAP1, ARFGEF2, NEMF, EMP2, PRDX2, TMEM44, BATF, HECTD1, FAM91A1,
ZNF43, SH3YL1, SPNS1, TFAP2C, EVI5, CPPED1, RSRC2, ZNF638, TPD52L1, ECD, LGALS12, TMEM131, CDK19, KRT19, DHDDS, RALGAPA1, ZFYVE21, SCAMP2, PBRM1, CAMSAP1, ERN1, VPS13C, RGS6, MBOAT1, RSRC1,
RAPH1, MB21D2, MINDY3, ESR1, RAN, RGS3, TUBD1, LMBR1, PTPN11, VIRMA, LRPAP1, PUS7, TBC1D12, CKAP5, TNRC6C, EPHA6, CDH18, LRP5, ALG8, RPS21, NUSAP1, TTC8, SIPA1L1, RAPGEFL1, LLGL2,
GPC6, PTPRG, PTPRK, MCRS1, NRCAM, H2AC6, PRKCE, GTF2H1, PSMA4, TET2, SUMO2, AQR, USP34, USF2, UPF3B, R3HDM1, NIPBL, PLEKHA7, MYO9A, CD44, ZNFX1, MAVS, SH3D19, GATAD2A, DHX29,
PRKG1, LGR4, IDH3G, RPN2, SAR1B, TBCK, PRSS23, NCLN, MALRD1, POLG2, PRDM10, SRGAP1, ZNF217, PSMC3, PLD3, SELENOT, CYB561, MED13L, GRHL2, MCC, SLC7A6, OSBPL8, MAGI3, ZDHHC21, ZDHHC20,
ITGA2, CUX1, GPATCH2, HEXA, ARFGEF1, FKBP4, ASPM, ILKAP, TANC2, PPP1R15B, TENM3, FAM120A, DDX5, TAOK3, DNAJC5, ATN1, ANKS1A, SFXN1, DNAJC15, GOLGA8B, SCUBE2, CTCF, TAF3, UBR3, CLTB,
HERC4, GNGT1, PLXDC2, SCARB1, ZNF274, HERC1, NHSL1, PLXNA4, SSBP3, COP1, AHI1, PIK3R1, MAP4K5, BLTP1, FBXL20, WDR45, LRSAM1, PLEKHA6, CA12, BABAM2, MEGF9, NFE2L2, GDE1, UBR5, TNFRSF21,
HNRNPK, AURKA, PCDHB16, NTN1, NBAS, DOCK1, PKN2, LARGE1, IQCE, CTR9, MYBL1, SUSD6, SETDB1, SMG1, MNX1, FTL, SUCO, WASHC4, ILF3, POTEF, PTDSS1, RBM6, ZNF367, SMARCA4, ARID1A,
RAB31, PLEKHA5, ZMYND11, PRLR, ZMPSTE24, IMMP1L, IARS1, SLC39A6, REV3L, AGO4, HSPB1, ABAT, PRXL2A, VPS45, FBXL17, PRKCA, PPP1CC, ATP5F1A, SLC30A7, PRR11, EEIG1, RTN3, MAPKAP1, XRCC5, DCTPP1,
CENPE, CD2AP, MUC1, ARHGAP26, PKP4, PLEKHB2, EPHA7, ATP2A3, DST, TPX2, NADK, XPR1, MECOM, TULP4, ITGB5, YAP1, SDK1, ASH1L, PPFIA1, FHIP1A, NEDD4L, TMEM181, PTPRE, TMEM64, MARK2,
DENND1B, HBS1L, IGFBP4, URB1, CLCN3, VPS13A, GTF2A1, STC2, CACNA1D, SCD, STXBP5, TRERF1, BRF1, ENTREP1, ZZZ3, PCMT1, JTB, GOLGA4, FOXO3, SUSD4, PPM1E, PTP4A2, PTPRS, KCMF1, RAMP3,
KSR2, MACROD2, DTNA, SPIDR, WASF2, NFE2L1, PMP22, RMND5B, TRPM7, TOP2A, RBM4, SLC12A2, NRG3, ODF2, ZHX3, ECPAS, DNMBP, TRIO, HSCB, SLC6A14, ADAMTS19, ZNRF1, DPY19L4, TGOLN2, HOMER2,
ALCAM, CMIP, SIK3, CEP120, CASK, FRMD3, APMAP, UBE4B, MAP3K1, KTN1, PTGES2, MAP3K21, NCOA4, PLIN4, BCL2, RBBP6, ROCK2, FLNB, DIP2A, LTAP1, XBP1, CDC42SE1, NIBAN2, STARD10, TM7SF2,
H2BC5, PTPN1, CTDSP2, TKT, PICALM, HACD3, CCDC148, MED13, BCAS3, GAPDH, STK38, STUB1, DOP1B, RTCB, PBX1, LMAN2, LRRC58, USP32, MSI2, RBL2, TNRC18, RDH11, TRAM1, MZT2A, TAOK1,
MAN1A1, EXOC5, CPA6, RAD21, HS6ST3, KDM5B, PSMA5, ARTN, USP42, ITPRID2, DYRK1A, PREX1, UBB, BMPR1A, FBXO11, MAZ, ABCC1, INTS6, CEP89, GOLGA2, JAK2, CYBA, PLCXD3, TYW1

Down-regulated or lower (499):
MAP7, TMEM123, SLC20A2, GPR137C, AGO3, SVIL, DLG1, SETD3, TJP1, MTSS1, SLC38A1, MYOF, PRKDC, KNTC1, KYNU, GLYR1, FANCC, SEC11A, INSR, MICU2, RPLP2, PMEPA1, PARG, RPL28, NVL,
BAZ1A, CYRIB, SEZ6L2, OSGIN2, STX8, CORO1B, METAP2, WDR62, IGF1R, ZCCHC7, TSEN2, DEPTOR, ZNF146, ZFP64, MYO16, TRIP11, APP, EPRS1, RPS2, NCOA3, BFAR, RACK1, TTC28, FUT8, PAFAH1B1,
B4GALT1, S100A11, ETFA, PARD3, NDUFAF6, ACTG1, RPL8, STMN1, PHAX, NEBL, CMSS1, ECE1, PUM1, POLA1, USP37, RUNX1, PIP4K2A, RPS14, KAZN, PTPRF, CFDP1, RPL11, ANP32B, ATAD2, MYO1E,
LCOR, MAP4K4, BRK1, FANCI, FAM174B, AKAP8L, PAN3, RPLP1, PDIA3, PRDX5, ATP5MJ, MAML3, CAPNS1, SND1, SASH1, CHD6, ASCC3, ARHGEF12, ICA1, ENSA, TNPO3, DCTN4, DNAJB6, AP2M1, EPHA4,
YWHAZ, CEP15, RNF130, TRIM37, LGALS3BP, IFNAR1, APBB2, TSC22D1, ANKRD11, COA1, SOX4, DTNB, SHANK2, GNPTAB, MLLT3, CUL3, AHCYL2, SMAD3, EXOC6B, RPS16, WBP11, IFI6, TMED8, TBL1X, IQGAP1,
ANK3, CCDC125, RREB1, PPCDC, LARP1, PIAS1, SREBF2, WDR1, DSTN, RPL7A, UTRN, EXOC4, RPL27A, SLC35F5, KHDRBS1, RAD51C, KIAA1217, UBC, JARID2, RAB1A, PPP4R3A, ADGRG6, SMYD3, FOCAD, AGR2,
OGA, NAP1L1, SIRT1, PIK3C2A, ESD, DCAF7, SLC7A2, SEC61A1, UBE2R2, PDE7A, KANSL3, BAZ1B, CAPZB, MROH1, PRPF3, KDM2B, SYTL2, TPR, RPS29, DENND5A, TRIM28, TOP6BL, CADM1, ITPA, COL4A5,
ARHGEF3, DNASE2, RPL13A, REEP5, BBX, SRPK2, SUCLG2, DARS1, COBLL1, MBTD1, NT5DC1, MTDH, HSPA9, RPS3, RPS8, FBP1, MGMT, NSMCE1, SUPT16H, MCM3, RABGAP1L, MDM2, MYBL2, SLC29A2, CSTPP1,
GPR107, RFWD3, HSPD1, KDM2A, WDR73, WWP2, ARSD, SLC1A5, SH3RF1, CTSD, HMCN1, STK40, SAP30BP, HSP90AA1, CLASP1, FBXL18, PPP2R2A, FGF13, XIAP, ZDHHC7, ZMYND8, USP36, ATP9A, BRIP1, FANCA,
TMBIM6, ZMYM5, CCT3, GON4L, RPLP0, APPBP2, NECTIN2, SLC44A2, JMJD1C, ZHX2, CUEDC1, ANXA2, APLP2, CCSER1, ACTN4, GSE1, PIK3CB, LONP2, RSF1, TOR1AIP2, AUTS2, ITPKC, SH3BGRL, EIF3H, PTRH2,
ARID4B, UBE2D2, RHEB, SIPA1L3, TCF12, SRSF10, HNRNPC, PA2G4, GLRA3, SERPINA3, TOP1, LGALS3, RPL4, SLC19A1, TOMM20, RBM47, HNRNPA1, HIVEP3, COX15, TFDP2, RAB11FIP1, ARPC2, VEGFB, RPL18, GPD1L,
SPTLC2, NT5C2, SLC39A9, NUMB, NFATC2, SHISA9, EVL, ATP2A2, ARID1B, TPM4, AP1G1, MBD5, BMPR2, CASP2, RPL34, COQ10B, CD81, GPRC5A, FCHSD2, BTAF1, NUFIP2, TRIP12, PPM1B, PDS5A, COMMD1,
GIPC1, STRN3, RAP1B, EEIG2, MYO10, CTBP2, UBTF, LMTK2, CARMIL1, SYT1, COG5, MRPL13, POLR3C, IQANK1, ERBB3, FOXP1, NRF1, CPT1A, TRIM24, MRTFB, BCAS2, RANBP17, PRKCSH, NCOR1, SOS2,
GATAD1, SPIRE1, PLCB1, HIPK2, LEPROT, PPP6R3, DDX17, IGSF1, RPL12, NLN, SRGAP2, POLE2, GTF2IRD1, GFRA1, UTP14A, POLE, HEATR6, CALM1, PRKRIP1, RPL23A, RPS18, MCM7, ENO1, PHYKPL, RNF115,
SULF2, APOD, ABCA12, DLGAP4, YWHAB, H3-3B, NFX1, PSME1, APRT, PLEC, DNM2, AARS1, SLC4A10, SPPL2A, RBM14-RBM4, PPM1D, UBR2, HNRNPH1, HDAC8, IL13RA1, SRRM2, DDX6, R3HDM2, EYA2, ZNRF3,
ATP2B1, PER2, BMP7, LRP11, MAP3K5, KPNA6, RPL37, ATP1A4, RAB10, SUZ12, RPS6, DSCAM, NPEPPS, SPAG9, MLLT10, BSG, RPL30, PAWR, TTLL10, ACSL3, USP3, VMP1, FLNA, RPL36A, EIF4G2,
ORC3, EIF3A, CCDC12, AVL9, SIL1, GEN1, ACACA, ERBB4, RPS11, NR2F2, ALMS1, HDLBP, RPL37A, STYXL1, MTR, TBC1D5, AP1M2, RPS6KB1, SERBP1, ADCY1, HSDL2, WASL, HIF1A, THADA, DLG5,
AREG, WWOX, SGCG, HRNR, ZFP36L1, RPL15, NUP133, TXN2, LPCAT1, LRRC41, FARSA, WDPCP, BCAS1, SEC63, PITPNB, POLR2A, CLIC4, CCNY, HDHD3, WDR33, FNBP4, ZBTB7A, MYH9, UBE2D3, SET,
RHOA, ADGRV1, EPB41L5, TLN1, ABHD3, MARK3, TAF15, TM7SF3, SLC38A10, MAU2, CAP1, NOS1AP, TRA2A, ESYT1, EZR, ZCCHC14, CBR4, ARSG, RPL35, VTA1, RPL29, RTN4RL1, BRD4, NAV2, TATDN1,
MAP3K20, SERINC5, PRKD2, HERC2, GATA3, SEC23A, ERGIC1, TMTC2, MAP4, MECP2, KLHL28, GART, ELAPOR1, GNAQ, TRIR, ZNF644, PCSK6, TPT1, RPL35A, EEF2, ILRUN, DSPP, TMEM120B, EEA1

Gene list: MCF7 CAPECITABINE 10NM 24H
